# BRD-K70148902

Organism: Homo sapiens
Source: Harmonizome dataset LINCS L1000 CMAP Chemical Perturbation Consensus Signatures
Set type: small molecule perturbation
Association: gene-small molecule associations by differential expression of gene following small molecule perturbation
Measurement: gene expression by L1000 assay

Increased expression (289):
ORM1, RPS23, RPL21, ZC3H13, KCNB1, PPP1R1A, ADGRA3, HIC2, CDK8, RXRA, KCNMB1, DGKB, HAUS6, RAD51, RPL41, GLS2, SERPINA4, JAK2, ZNF215, CDC37L1, RCL1, RPL23A, CRMP1, CEP55, HGFAC,
NKX2-2, OLFM4, RPS4X, RPS18, ESPL1, CNOT1, MAPK1, AGO4, KANK1, RFPL3, RUBCNL, PDXDC1, GRP, PDS5B, SDS, KIF5C, CACNA1H, SNX27, FBXO41, AREG, ZSCAN32, TCEAL2, RIT2, TMEM158, GABBR1,
PKD1, PPP4R3B, ZNF106, RPL7A, CLPX, CSF3R, SRRM1, ADCY10, CAMSAP1, MAP2K4, N4BP2L2, BANP, TOP3B, MTMR9, ZMYM2, MAT1A, SRF, ST3GAL6, GGA2, MST1, CES1, FAM169A, ALB, RPL39, GPR162,
GRIN2B, MARF1, MCM10, CD300C, KCNN2, KRT13, ADAM22, ASGR1, RFX7, PIAS1, MAD2L1BP, CTRL, CYP2C9, RNF111, ELK4, HSD17B6, FOXJ2, IL10RA, ARID3A, RAD54L2, RNF123, GCLC, TRIM27, FAM153A, ABCC10,
RRAGA, CYRIA, MGAM, ZNF74, NPIPA1, AARS1, USP2, ATP6V1E1, KLRG1, FAM20B, ARSB, RRP1B, SLC14A1, RNF41, CBFA2T2, FUT9, ALDH4A1, ST13, LCAT, SON, NPTN, PAH, ACTL8, ANKRD17, BLM,
CDK13, FGFR3, EREG, SLC22A1, POLDIP3, RESF1, ZFAND5, MYO5A, PARP8, GYG2, P2RY1, ACSL6, IPO13, RALYL, LPA, ILF3, DGS2, NCAN, RYR3, ZNF204P, STK38L, BUB1B, IFT74, TRIP12, SLC6A16,
CDC25A, KCNAB1, RPL37A, TMEM147-AS1, FANCI, LOXL3, PROSER1, RPUSD2, VPS39, ATAT1, ZBTB40, CYP26A1, GYS2, IQGAP1, CACNA1C, EPHB4, KDM5B, THUMPD1, FAM131B, MFN2, EIF4ENIF1, GDF9, TUG1, H2BC21, CCR1,
KDM7A, APOM, NUDT11, FEM1B, SLITRK2, CAMK2B, SLC11A1, DUSP26, BRS3, FPR2, MTMR3, USP25, MTARC1, CYP4F3, CLTCL1, MAN1A2, LTN1, CRKL, NOL4, ARHGAP17, ZBTB39, SLC5A2, MORC2, DBF4, EDDM3B,
CTSB, CEP76, SMARCA2, FURIN, IREB2, AQR, GGA1, ZBED4, PARP11, MICAL2, BRCA2, DPF1, CERK, SAA4, PAIP2B, DYNLT1, GNA12, OSBPL11, PCNT, KCND2, SMTN, KCND3, AGO2, MAP2K1, NAXD,
GAD2, LRRC15, SPP2, COL5A2, DESI1, CD4, PAX9, PKP1, WDHD1, LIMS2, UPF2, DHDDS, PKD1P1, CAMK2N1, LDAH, SLC35E2B, COLEC10, WASF2, HRK, GPNMB, UBE4B, VPS33B, NSUN3, AFM, POLQ,
G6PC1, MYD88, FNBP1, MORF4L2, INPP5A, FGR, NUFIP1, RPS15, LTBP1, CPA1, TKTL1, C5AR1, CNNM1, SUV39H2, EGR4, LMOD1, NR0B1, TFDP1, MPPED2, PRTN3, MIOS, FTCD, ZNF34, ZBTB3, LILRB2,
DPP6, DIP2C, OPCML, TULP4, HMGXB3, GJB5, BSN, CDH4, ZNF107, SLCO1B3, SMARCC1, STC1, PARP16, RTF1

Decreased expression (264):
MRPL12, NPY6RP, ST3GAL4, OGFOD3, RAB8A, SIX1, PCBD1, FBXW10B, ACSM1, HPSE2, GATC, SH2D3C, LAX1, SGCE, BANK1, PXMP2, RBMS3, LCE2B, BCKDHA, PCDH12, ARL6IP4, CCDC68, PHC3, LPAR1, ST7L,
DNAH2, MCUR1, LIMS3, PRPS2, UGCG, POM121L2, RFXANK, PTCH2, FRMD4A, LAGE3, FN3KRP, INSL3, ACOT8, HOXB7, PLA2G4C, SPIDR, MAGED2, CRYBB3, PIGK, EDEM2, GATB, FARS2, NME1, AHR, EMD,
SLF2, PHB1, LSM4, NDUFB7, TMSB4Y, PGRMC1, PNPO, SNCG, PSG4, NNMT, LAMC3, PSG7, ZBTB24, HFE, SAP30BP, STON1, SCN10A, ENDOD1, NXT1, LYRM4, PRMT1, RALGPS2, CFAP70, ITPR2, HLTF,
ATF6B, SOCS3, TOX, CTSC, NDUFC1, KCNJ9, PLOD3, PROS1, KLHL28, EMID1, PGLS, TSR2, PMVK, PROCR, RET, PFDN6, CXCR4, NDUFS6, IL37, STAC, F2RL2, ANO10, HAUS7, NHP2, ASAP2,
COPS6, CD226, RHOC, RPL23AP32, VIM, CFDP1, IKZF4, COX11, DMAC2, EYA4, TBX10, UTP20, ERAP1, ARPC1B, BABAM2, VBP1, ABI3BP, OPA3, POP5, CYP26B1, CDHR5, TBX6, MAB21L1, CXCL14, TMEM160,
OSBPL1A, RFTN1, CEP70, SNX19, GSTCD, FAM3A, R3HCC1, COG7, PPFIBP1, ACVRL1, ABCA3, MRPS16, BABAM1, U2AF2, CDKAL1, PAPSS2, PSMD8, SNX17, SPINK5, MRPL34, MRPS15, RIMS2, PECR, PRPF19, ATP5MC2,
SLC12A8, TCHH, TASL, PRR4, OR2H1, GADD45GIP1, TRH, FAM107A, GPR20, ALDH1A3, CCL21, PSMB10, TWIST1, CDKN3, LAMA2, ICAM3, NRIP1, MMP27, HSD17B3, C12orf43, SNRPF, CCDC22, RYR1, PRSS12, MTMR2,
SIRT2, DNAJC7, ALG8, MVP, GFER, ASPSCR1, GNA15, AGBL5, CD34, GDNF, SIRT5, TLR2, P2RY6, ITGB8, CD151, CUEDC2, RNLS, NTAQ1, GOLGA2P5, ANXA7, TSR3, TEX13B, CTDSPL, AK5, EXOSC5,
PDE3A, SPTBN1, ADCYAP1R1, ZNF428, MTRR, PREX2, CST6, OR3A2, TNIP2, DBH, CARMIL1, STAB1, BCL6, UBE2N, POPDC3, ICAM1, ARHGEF10, CSN3, FOXI1, DDC, SLC17A4, ANOS1, CFH, ECI2, PRRG1,
TBC1D29P, MRPL17, ZDHHC24, GPKOW, PKNOX2, CDK16, CLEC3B, SIVA1, WNT11, ANKRD40, GNL3L, LGALS1, MAPK13, LIMA1, CAND2, LTBP4, CBR3, OSGEPL1, GOLIM4, TMEM126B, SLC19A4P, SLC35F6, ANXA2, CAMK1, IFITM3,
CCNJL, CDK6, GBA1LP, ANXA2P2, PIP, ULBP1, PAOX, RACK1, P3H4, TFPT, SEC24C, NT5C, SLC12A7, PNMA1
